Gene set: BRD-K98595604
Species: Homo sapiens
Database: Harmonizome dataset LINCS L1000 CMAP Chemical Perturbation Consensus Signatures
Set type: small molecule perturbation
Association: gene-small molecule associations by differential expression of gene following small molecule perturbation
Measurement: gene expression by L1000 assay

Increased expression (191):
AGL, ANGPTL2, PPP1R11, TCF7, DUSP22, SNX7, CLPX, PTGDR2, MAGEA12, HES1, UBE3C, TRIOBP, ENTPD1, ZNF430, MAGEA3, PTP4A3, GALNT6, CHN2, DRC8, MAGEA1, DAPK2, CHKB, HOXA7, PGGHG, SPOCK3,
RCBTB2, TGFB1I1, PTPRCAP, VWA1, GALNT2, CEP295, FAM13A, ADGRE2, ZNF423, LDLRAD4, KXD1, SPAG7, FOXE1, MOG, JUNB, PLA2G6, KCNJ2, PITX2, UNC5B, BCL3, GABRG2, PELI2, JRKL, TRADD, SREK1IP1,
ATF1, TNIP2, EIF2D, FOLH1B, TNFSF10, ZNF85, CHD9, PIN4, TFEB, FAM50B, LIMS1, IMPG2, SCO2, SPRED2, TLE5, SULF1, PCBP2, ANKRD49, GRK5, TMEM260, PEX14, DENND5B, PRR5, LPAR2, RSL1D1,
CMA1, MXRA8, KLF7, MED13, PRDM4, MAGEA4, BBIP1, KCNJ8, TMEM14A, NAA80, LHPP, DERA, DENND1B, PLPP3, RPL6, MOBP, FBRS, PLAAT2, ADGRG1, FLNC, DIRAS2, KCNJ12, KAT6B, RFTN1, PCGF3,
ZNF91, MMP12, TBC1D9, WDR7, ABHD14A, RRAD, ARF3, VEGFA, ICAM1, PSMD7, RBM41, FAIM, SMYD2, LAMC1, RGS5, ZEB1, NEFH, LRRC32, CIAO3, TWF1, REL, SLC2A6, RING1, FOXF1, LOXL2,
YARS2, DCSTAMP, PLEKHA5, PGLYRP1, CCL17, NOL12, NACA4P, FGFBP1, SAMD4A, EFEMP2, TMEM184B, GEMIN8, SVIL, DIS3, FBN2, TNFAIP2, PTRH2, YAP1, ACD, LITAF, DPEP1, JUND, SLC10A3, SOD2, SLC44A1,
NACA, PDLIM1, ACAP1, ICOSLG, APOBEC3B, NR2F1, SYDE1, EVA1B, NR1D2, ECE1, ERC2, RARA, RAD50, MAGEA10, PLAAT4, LGI1, RAI14, CST1, PDK2, MUC7, PDCL, ATF7, NDUFAF4, SH3PXD2A, RYBP,
SLC27A3, WIPF1, CENPE, CRH, SOBP, PPP2R5E, TRPC1, UPK2, RFNG, ERBB2, TRIM29, METTL1, CERT1, MTR, TRAF1, SSX1

Decreased expression (210):
CCND3, BLCAP, COPS8, TSPYL1, CHIA, RAD9A, RNF114, TM9SF2, PLA2G15, CCT3, TUBG1, LDAH, ATP6V0B, COASY, DHX29, KDELR2, ZDHHC13, FLRT1, RAE1, SMARCA4, IRF8, HSD17B12, PRUNE1, PARD6B, PARP11,
BNIP3, TNFRSF1B, KLHL25, PNP, PCSK1N, WIF1, SELL, PRPF3, APOH, NCAPD3, TUFM, PHGDH, ZNF460, NUCB2, TSEN34, HLA-DMA, NXF2, FEZ1, KIF17, ENPP1, APLP2, UBE2A, VPS41, ATP6V1B2, HSP90B2P,
PLEKHB2, ARHGAP17, DPF1, RAB5IF, ULBP1, SH3BGRL3, CCT6A, URGCP, C3orf52, BECN1, ADPGK, USP39, PDE4DIP, MICB, AREG, CSN1S1, AHSA1, LCMT1, TRAK2, NAPA, PRKAR2B, KRCC1, GABPB1, KATNA1, FLAD1,
INPP1, SCPEP1, UTP6, SOX11, CBR1, B4GALT3, SERPINB7, PRKCB, SLC30A9, ATP6V0C, SLC25A20, THAP9-AS1, CSNK2A1, ITGB5, DECR1, DISC1, STK25, PTTG1IP, CDK5RAP1, ALOX15B, H2BC21, PCDHGA9, NDC1, NKX2-5, ERMP1,
RPL18, SERPINE2, ZBTB14, PDYN, FXR2, SCAMP3, ZDHHC14, MBD1, YKT6, ISOC1, APH1B, UTY, LOC283683, FBXW11, TRIP12, SLC3A2, GYS1, YWHAB, SPATA2, ALB, TBPL1, CGREF1, NRDC, KIR2DS4, HADHA,
MDH2, STARD7, RUNDC3A, ABCF3, COG5, HSD17B2, GOLM1, IL2, KCNB1, ILKAP, RPL28, RBM4, PAPSS2, CNNM4, SNF8, HOXD10, DPYSL2, SLC12A1, NEIL3, CLCNKB, ETF1, YOD1, FOCAD, NIT1, ZNF365,
ATP1A1, ADIPOR2, PCMT1, SLC25A28, NDUFV2, DPP6, CLDN8, PITRM1, PDZK1, ADIPOR1, ATP6V1A, UVRAG, ZDHHC7, EIF4EBP2, SYT13, AAMP, ZNF106, MFF, CLK2, IL4, TCP1, TCOF1, SLC22A17, GABRG3, EFNB3,
EHD4, KDM2A, RMC1, SMARCA5, WNT3, MRPL18, PPP1R7, ACAT1, DNA2, CA2, NDUFS8, CALCOCO2, C11orf21, PI15, AQP2, BSCL2, RPS19, LY86, BZW2, COA1, SEZ6L2, EMX2, ACAD8, FOXI1, CSH1,
ARL4A, USP21, NDUFA10, CDC6, PELO, MAD2L1BP, RRAGA, IFI44, SLC35A1, SRF
